CPC004 HCC515 24H-flutamide-10.0
Homo sapiens, Enrichr library LINCS L1000 Chem Pert

Set type: genes differentially expressed after treatment with a drug or compound
Resource: https://clue.io/

Up-regulated or higher (55):
ADRA1A AK2 ALMS1 ANPEP APBA1 APMAP ARFIP1 ARID5B ATP2B1 ATP5PF BTBD2 BTF3P11 CALCB CDC14B CEP290 CFLAR CLN5 CLSTN3 CYP1A2 CYP3A43 CYTH1 DEXI DNAJA2 EHD1 ENPP1
EPS15 GH1 GOSR1 HTR3A IL16 INVS L1CAM LGI1 LMF2 MAPKBP1 NCK2 NIT1 NPEPL1 NQO2 PCM1 PHKB PLXNA1 POLR2E PSMD4 REEP4 RIMS2 RNF34 RREB1 SERPINB13 SGF29
SMNDC1 SPINK2 TMEM230 TRIM13 WIPF2

Down-regulated or lower (66):
- ABCA5 (ATP binding cassette subfamily A member 5)
- ABCA6 (ATP binding cassette subfamily A member 6)
- ACRV1 (acrosomal vesicle protein 1)
- ADAMTS7 (ADAM metallopeptidase with thrombospondin type 1 motif 7)
- ADD3 (adducin 3)
- AICDA (activation induced cytidine deaminase)
- API5 (apoptosis inhibitor 5)
- APRT (adenine phosphoribosyltransferase)
- ATP4B (ATPase H+/K+ transporting subunit beta)
- BCLAF1 (BCL2 associated transcription factor 1)
- BRD3OS (BRD3 opposite strand)
- BTN2A2 (butyrophilin subfamily 2 member A2)
- CA14 (carbonic anhydrase 14)
- CCDC40 (coiled-coil domain 40 molecular ruler complex subunit)
- CCL5 (C-C motif chemokine ligand 5)
- CDC14B (cell division cycle 14B)
- CDHR1 (cadherin related family member 1)
- CEP97 (centrosomal protein 97)
- CHRNA4 (cholinergic receptor nicotinic alpha 4 subunit)
- CLEC4M (C-type lectin domain family 4 member M)
- CMAS (cytidine monophosphate N-acetylneuraminic acid synthetase)
- COCH (cochlin)
- COL19A1 (collagen type XIX alpha 1 chain)
- COX7C (cytochrome c oxidase subunit 7C)
- CPA2 (carboxypeptidase A2)
- CPNE6 (copine 6)
- CPS1 (carbamoyl-phosphate synthase 1)
- CYBB (cytochrome b-245 beta chain)
- DAXX (death domain associated protein)
- DTX2 (deltex E3 ubiquitin ligase 2)
- EHMT1 (euchromatic histone lysine methyltransferase 1)
- EID1 (EP300 interacting inhibitor of differentiation 1)
- ERLIN1 (ER lipid raft associated 1)
- GABBR1 (gamma-aminobutyric acid type B receptor subunit 1)
- GLRX (glutaredoxin)
- GMNN (geminin DNA replication inhibitor)
- GUF1 (GTP binding elongation factor GUF1)
- GYG2 (glycogenin 2)
- HAX1 (HCLS1 associated protein X-1)
- HSPH1 (heat shock protein family H (Hsp110) member 1)
- IGFALS (insulin like growth factor binding protein acid labile subunit)
- IL27RA (interleukin 27 receptor subunit alpha)
- ITIH4 (inter-alpha-trypsin inhibitor heavy chain 4)
- KIF18B (kinesin family member 18B)
- KNG1 (kininogen 1)
- LINC00472 (long independently transcribed non-coding RNA 472)
- LINC00574 (long independently transcribed non-coding RNA 574)
- MARS1 (methionyl-tRNA synthetase 1)
- MELK (maternal embryonic leucine zipper kinase)
- MVB12B (multivesicular body subunit 12B)
- NOSIP (nitric oxide synthase interacting protein)
- NPY4R (neuropeptide Y receptor Y4)
- NR3C1 (nuclear receptor subfamily 3 group C member 1)
- ODAD2 (outer dynein arm docking complex subunit 2)
- PHC1 (polyhomeotic homolog 1)
- PIGB (phosphatidylinositol glycan anchor biosynthesis class B)
- PIK3R3 (phosphoinositide-3-kinase regulatory subunit 3)
- PRR5 (proline rich 5)
- PTPRF (protein tyrosine phosphatase receptor type F)
- SEC63 (SEC63 protein translocation regulator)
- SLC37A4 (solute carrier family 37 member 4)
- SNHG20 (small nucleolar RNA host gene 20)
- TFAP2A (transcription factor AP-2 alpha)
- ULK2 (unc-51 like autophagy activating kinase 2)
- WASHC3 (WASH complex subunit 3)
- XBP1 (X-box binding protein 1)
